Rna Total Vagina 6J GSE122591 3
Mus musculus, Enrichr library RNAseq Automatic GEO Signatures Mouse

Study: GSE122591
Set type: genes differentially expressed between conditions of a GEO RNA-seq study

Up-regulated or higher (250):
4930432E11Rik, 6430548M08Rik, Abca7, Abhd5, Ablim3, Adarb2, Adipor1, Aknad1, Aldh1l2, Aldh3b2, Alg14, Alpl, Angptl7, Ankrd13a, Ankrd35, Ap1m2, Arhgap11a, Arhgap40, Arpc5l, Atp2c2, Atp6v0d1, Bbln, Bcat1, Bcl2l13, Bdh1,
Bicdl2, Bspry, Calml3, Capg, Capns2, Cbr3, Ccdc9b, Cd59b, Cerk, Chfr, Chmp1a, Chst8, Ckap4, Clca4a, Cldn23, Clic3, Clrn3, Cltb, Coa4, Col12a1, Coxfa4l3, Ctla2a, Ctxnd2, Dbil5, Dbnl,
Dedd2, Def6, Dera, Dffa, Dgka, Dhcr24, Dhcr7, Dohh, Drc2, Dsc2, Dsp, Duox1, Duoxa1, Dus1l, Dusp22, Eif1ad7, Entrep2, Epha2, Ephx3, Epop, Ermp1, Ero1a, Esrp2, Evpl, Fam178b,
Fam81a, Fancg, Faxdc2, Fdps, Foxm1, Fzr1, G6pdx, Gal3st1, Galnt12, Gde1, Gdpd1, Ggt6, Gipc1, Gm13237, Gm15387, Gm17136, Gm2042, Gm94, Gm9887, Gna15, Gpr26, Greb1, Grhl3, Gria1, Gss,
Gsta2, Gsta4, H1f2, H2bc4, Heatr3, Hebp2, Hsd11b2, Hspa1b, Hspb1, Igf2r, Igfbp2, Il1r2, Ipmk, Irx1, Jakmip1, Jdp2, Jup, Kcnk6, Kcnv2, Rbp2, Kif2c, Klhdc10, Klrg2, Kmt5a, Kntc1,
Krt13, Krt14, Krt4, Krt5, Lad1, Limk2, Lipm, Llgl2, Lss, Ltb4r2, Ly6g6e, Map1lc3a, Mastl, Lpcat4, Mfsd2a, Miga1, Mknk2, Mkrn2os, Mpi, Mpst, Mreg, Mtfr2, Muc15, Mvk, Myo5b,
N4bp3, Nccrp1, Nebl, Nherf1, Nhp2, Niban2, Nkiras2, Nlrx1, Nostrin, Ntrk2, Ostf1, P3h4, Padi4, Pafah2, Pak6, Pcdh1, Perm1, Perp, Pgd, Pgr, Phgr1, Phldb3, Phyhip, Pierce1, Plcd1,
Plekhg6, Plekhn1, Polr1d, Ppfia3, Ppl, Prdx5, Psat1, Psd4, Psmd3, Psmd8, Psme4, Pycard, Qsox2, Rab25, Rab3d, Racgap1, Rangap1, Rapgefl1, Rbp1, Reep4, Rnf126, Rnh1, Rps4l, S100a14, S100a16,
Scap, Scrib, Sema4a, Septin5, Sh3bgrl3, Sin3b, Slc16a12, Slc16a6, Slc28a3, Slc35a2, Slurp1, Spink5, Spns2, Sprr1a, Sptssb, Srebf2, Ssx2ip, Sv2b, Sytl1, Tacc3, Tcf23, Thbs1, Tlcd3a, Tmem154, Tmem40,
Tmem41a, Tmem63b, Tmprss11a, Tmprss13, Tprg1, Trabd, Tradd, Trp53inp2, Ttc22, Ttc39b, Ttc39c, Txndc17, Uaca, Ubxn1, Uchl3, Unc45a, Vamp3, Vat1, Vdac1, Vps53, Wipi1, Xlr4c, Xpnpep1, Ybx3, Zc3hc1

Down-regulated or lower (250):
Cys1, Evl, Schip1, Vcam1, Ank2, Ltbp2, Ggact, Msc, Itga4, Pcdh8, Sparcl1, F2r, Btnl12, Plp1, Islr, Lhfpl2, Gpc3, Chad, Nsmf, Gprasp2, Fxyd6, H2-Q2, Gmpr, Tcf21, Fmo6,
Lsamp, Limch1, Capn13, Prag1, Dio1, Cnp, Arnt2, Atoh8, Adra2a, Lzts3, Slc12a2, Trim3, Adam23, Cplx2, Nat8f3, Asah2, Wnt5b, Ccdc136, Olfm4, Ctps2, Gpa33, Nkain4, Upk2, Ppp2r2b, Jam2,
Trim5, Hoxb9, Gimap8, Zfp30, Ramp2, Trp53i11, Sulf1, Ccdc3, Pctp, Mrgpre, Dusp26, Dapk1, Cpq, Mgrn1, Ppp1r3c, Bcl2, Hpn, Cygb, Scrn1, Upk1b, P2rx2, Sln, Fmod, C1qtnf7, Hic2,
Tspan4, Ets1, Zrsr2-ps1, AC244694.1, Eml1, Slc12a7, Sh3rf3, Dscaml1, Rgs3, Txndc16, Prdm5, Snx31, Mme, Gprasp1, Mvb12b, Aig1, Mdk, Amigo1, Flot2, Lifr, Scara3, Tmem151b, Emcn, Angpt2, Clip3,
Pear1, Acsf2, Gdf10, Lgi2, Atp1b2, Epm2a, Psen2, Tmem64, Tlr12, Gm19065, Agt, Nexn, Amot, Ptprd, Mfap5, Cbln1, RP24-152F23.5, Mb, Tspan15, Cp, Ecscr, Crebl2, Slc9a1, Ppargc1a, Siae,
Klrb1c, Arhgap36, Sall2, Ppp1r9a, Tmem176b, Septin6, Camk1, Nicn1, Slco1a5, Serpinb9, Tmem8b, Adcyap1r1, Tmem176a, Adrb1, Pdpn, Iqgap2, Ankrd55, Lmo2, Serpinb6b, Gnb4, Bglap3, Pecam1, Hap1, Rnf128, Kcnj10,
Nmt2, Gabre, Bcl2l14, Il2rb, Mllt6, Sspo, Itga9, Neurl1b, Bricd5, Vegfc, Rasl11a, Fmo1, St6gal1, Trim21, Tmem98, Grk3, Plxdc1, Lrcol1, Fmo2, Cers1, Rgl3, Cx3cl1, Nceh1, C1qtnf3, Gpm6a,
Gm8080, Cd93, Ric8b, Gstm1, Id2, Phf1, Pam, Tcaf1, Heg1, Gsdmc2, Lix1, Bicc1, Amigo2, Fbxo10, Pygo1, Ncmap, Ces1e, Elapor1, Gsdmc3, Cds2, Ncr1, Plekhb1, Ntf5, Elmo1, Hectd2,
Usp13, Gimap4, Aph1c, Slc8a3, Ppm1h, Pdgfa, Gstt1, Glrb, Plekha4, Rcan2, Dmtn, Tns3, Clic6, Myo3b, Gpnmb, Rhbdl3, Tmx4, Ephx1, Nyap1, Gimap6, Kcnj11, Nrep, Pamr1, Ephb4, Synpo,
Tmem200b, Ncam1, Cacng4, Artn, Cdh13, Gramd1b, Atp10a, Zfp521, Lax1, Zfp286, Asap3, Pcdhac2, Il6st, Ipo13, Gm21083, Dnai1, Clip2, Rbms3, Abca8a, Adra2b, Prrx1, Syne4, Fndc5, Upk1a, Dnajc12
